Organism: Homo sapiens
Source: Harmonizome dataset LINCS L1000 CMAP Chemical Perturbation Consensus Signatures
Set type: small molecule perturbation
Association: gene-small molecule associations by differential expression of gene following small molecule perturbation
Measurement: gene expression by L1000 assay

Increased expression (271):
RPS3A, NPHP4, BMP1, RPS15A, REC8, TRANK1, EVL, PMAIP1, LTBP1, LRP1, RGS14, RPS21, RPL22, SLC26A10P, ZNF516, TRIM17, RPP38, B4GALT2, OGFOD2, UNC5B, COL16A1, CIC, RAPSN, GNB5, RPS6,
TJP3, LRPAP1, PHKB, CHD4, CCN4, DOK4, C1QTNF3, CHST1, CPSF1, ERMP1, ZNF467, ANKRD6, TUBB1, HOOK1, KCNH2, NPR2, MGAT3, AOPEP, GALT, ZDHHC18, DTX3, WNT4, ZNF133, NR3C1, RNF31,
NLRP2, PPFIA1, VPS54, PDIA5, SOX13, MSL1, MYO10, DNAAF11, AEBP1, MICAL2, KDM5C, ZBTB39, KDM4C, DHRS1, H6PD, EML3, STK25, GIT1, YJU2B, AGBL2, HOXC4, CBLC, TSC22D4, OSGIN1, SETD1A,
PRAF2, HGD, HNF1A, PSMB5, MAN2B1, SMC4, SLC2A1, LRRC47, KRI1, INF2, LRFN4, AKR1C1, CASK, ERBB3, CLK2, COL5A2, ZNF783, THTPA, TRIM28, ARL4D, CYP2D7, HOXD11, MYRF, ATXN1, VCAN,
A4GALT, FURIN, ARIH1, PATJ, AKR1C3, INTS11, MAP2K2, PLA2G12A, EGFL6, NUMA1, DFFB, MYD88, EFHC2, WHRN, AHNAK, ZNF282, LRP6, IL26, OSBPL10, FGB, ARHGEF17, KLK8, TUT1, MACROH2A2, PRUNE1,
SNRNP70, ATP1B1, AMPD2, ZBBX, COL5A1, SINHCAF, CHD8, RPS6KB2, MAVS, SIAH2, FBRS, ACIN1, ARID3A, PTGIR, SQOR, ARHGAP35, PYCR1, RNPEPL1, TOX3, NBPF10, RNF19A, GPR162, IKBKG, PLCD1, DAPK1,
CROCC, LMNB2, ZDHHC13, MAP1S, NUP133, UPF2, FOCAD, BICRA, LRRC40, PLEKHA1, SPEF1, IGHMBP2, ZNF609, MAMLD1, TNK2, GALE, MMP14, PALM, INTS8, JAG1, SORBS2, CCNO, RAPGEFL1, NCAM1, PITPNM1,
C1orf35, PA2G4, SLC11A2, CPSF7, KDM4B, BECN1, ADRA2C, TMPRSS4, BCORL1, FGFR3, ARID1A, SNX27, TUBA4B, CYP4F12, F5, SF3B4, PDE1B, SPP1, CTDNEP1, PLCB2, PKD1, FOSL2, CSNK2A1, C11orf24, AP1G2,
CELF1, COLEC12, VAV3, SSH3, NOP56, TRIM58, FOXJ1, GFI1B, FMOD, COL1A1, ADAMTS13, MCM7, POFUT1, ZNF692, UBE3C, GLRX, CHPF2, ZNF415, P4HA2, FAM20B, FOXO1, BAZ2A, DCTN1, OSGIN2, HSF1,
IGSF3, AKR1C2, PRKD2, HLX, ANKZF1, INHBA, LRRC42, INPP1, SUPT5H, EHMT2, NPTN, BCR, SPAG8, ARFGEF1, PFKP, TAL1, PRELP, RBFOX2, PGM1, ARHGEF1, CKAP5, CPOX, PDLIM2, USP20, VSTM4,
DMTN, COXFA4L2, HDLBP, ARAP1, CRY2, MARK4, LTA, RUNDC3A, ZNF444, MGRN1, TMEM121, SEMA6B, MEN1, APBB1, RHAG, CCS, PLEKHG3, FAM53B, GSDMD, EMILIN1, KCNA10

Decreased expression (336):
LGMN, MSRA, SLC12A3, ZKSCAN8, TOX, COX4I1, TRIM23, MGST2, KRT38, GDAP1, CNPY3, RPLP1, C1orf54, MYH15, FGF14, RPL31, COX5B, NOCT, HERC2P3, GPR75, R3HCC1L, POP5, RNASE6, QPCTL, DNASE1L3,
NME1, TNNI3K, GRK4, GPR176, EPPIN, LMO2, NACA, KARS1, PPEF1, NOL10, SLC22A8, CHEK2, TM6SF1, KCNJ9, CREBL2, OR2B2, DISC1, ETNK2, CCNK, ADORA3, MYEF2, MCF2, COX7C, NPTX1, ZNF695,
TSPO, PPT1, SLC22A6, CMA1, EMP2, USP2, CADM3-AS1, ENTPD5, RAP1A, GALNT8, IFNA21, FAM76A, MTRR, PCDHGC3, ST8SIA3, LATS1, ABCD2, GDAP2, MYO16, VAMP8, FSCN3, CUBN, KLHL29, GRIA4, HCRT,
RNASET2, PDE12, NDUFA2, H4C1, TMLHE, RBMXL2, SPRYD7, C1orf21, C1QB, ITGA9, ITGA2, BAG5, COX6B1, DYNLT3, NR2C2, SIGLEC1, SYK, ST7L, ATP5PB, KDM4D, DCC, KCNIP1, FAM13B, CCDC82, NOX1,
TMEM208, SMIM2, PCDHGA1, GHITM, TMEM209, PTGER4, ACSF2, GLP2R, SLC7A2, SLC5A12, NEK1, HOXA5, HOXA7, NIPSNAP3B, CCDC181, RBMS3, CCL23, MBTPS1, GRIK1, PNPLA4, ASB9, TAAR3P, LRIT1, SUPT3H, GINS2,
GRIN2A, PTMA, ASTN1, MARCHF1, LHX2, SYNM, RPL23AP32, HOXA2, LLPH, LPAR4, KHDRBS3, GATD3, CRCT1, MS4A6A, MPL, COX7A2, PLSCR2, CNGA3, PSME3IP1, JAM2, MRAP, MAB21L1, SIGLEC7, EAF2, DNAJC28,
CCIN, HMGN5, GAB1, SLC6A1, CHM, ATAD5, TAF13, CYP2U1, EMC8, ATG10, CMC2, ADAT1, ATXN3L, PRM1, NUDT21, MSH4, MAP2K6, CEP112, OLR1, RASSF8, CSN3, SPRY4, TNFSF18, CA4, CD320,
CHML, LIPT1, ADAM20, ARHGAP28, RPA3, GS1-600G8.3, ADGRA3, TMEM243, SPACA1, TLR7, SCN10A, MEA1, GABRA4, SCARB2, ADGRF5, SLC26A3, DIS3, DSN1, TTC28, ASPHD1, C1QA, LHX6, MYL12B, ICOSLG, ETV1,
CNGB1, LINC00588, NDUFAB1, SLC16A6, NPHS1, ARSB, MDH1, CD72, SEMA6D, FRS2, PTPRB, CKS2, PARM1, MON1B, PSMG2, FOXF1, ME1, FBP1, EDDM3A, ABCA8, ADAP2, DAB2, HS3ST3B1, CYP4A11, CLEC1A,
H2AP, PRKN, AGRP, ART3, OPRPN, GPR22, PTPRO, PIGR, GIMAP6, PPARGC1A, NEUROD4, SLC17A6, KLHL4, OTULINL, PPP1R12B, TBX5, NXPE4, INSL3, MS4A4A, ATP5ME, GOSR2, TAS2R8, AFF4, NPHS2, SLCO1C1,
DDT, ANAPC13, SMCP, RHOA, PCDHB1, NDUFB1, TRPM3, ATP1A2, RTRAF, BTG2-DT, TRAPPC2L, COXFA4, GGTLC1, TUBA1B, HESX1, LINC00474, NELL1, BCAS2, DCHS2, COL4A3, RARS2, EZR, SURF1, UFM1, CLEC3B,
GRPEL1, KLHL11, NUP88, CATSPERG, IFNA5, CDKL2, CYLC2, PAGE1, OPN1SW, TAS2R16, RPL26, GPATCH2L, PFDN4, AP1G1, GALR1, ZP2, FGL2, SLC8A1, ZCCHC4, OR10H3, NPVF, SLCO2B1, CNGA1, BPNT1, KIAA0408,
FTO, EXO5, ATRAID, WNT16, NOX3, GGCT, PDE3A, INHA, TASL, BPY2, DBF4B, MED31, ARHGAP15, GPD2, CACNA2D1, ZBTB24, TULP2, MRPL36, CTNNAL1, KCNK3, SPINK4, CITED1, SLC1A7, ZNF221, OR3A2,
TBC1D22B, LILRA2, RPS27L, ZFR2, BMP5, FKTN, ANKRD7, ADGRB3, GNAT2, TACR1, KLHDC4

Gene list: BRD-K77845452
